Gene list: ORAI3
Organism: Homo sapiens
Source: Harmonizome dataset CM4AI KOLF21J CRISPRi Gene Perturbation Atlas
Set type: gene perturbation
Association: gene-gene perturbation associations by differential expression of gene A following perturbation of gene B
Measurement: gene expression by RNA-seq
ORAI calcium release-activated calcium modulator 3.  (NCBI Entrez Gene Database, 93129)

Increased expression (198):
HPX, XKR3, PLAAT4, ALPG, AKR7L, HAO2, PRICKLE4, PCDHA7, TNFSF4, BTNL2, NPPA, IFIT1B, PAPOLB, MMP19, OR2A25, ADAMTSL4-AS2, CCDC17, NICN1, GPR26, GSDMA, CKM, MEIOSIN, BIRC3, PLEK, IFNA2,
SLFN14, ALB, ZACN, DDX43, HNF4A, RLBP1, ATP13A4, TAS2R30, P2RY8, ZNF503, MGAM2, TAL2, ADAD1, ADAD2, ASB17, OLIG2, APOA2, DDN, PKP1, PCDHB8, PRSS41, SPINK4, ASPDH, ENTHD1, RXFP3,
GPR55, MYOM3, SYNJ1, C1orf87, AVPR1B, YIPF7, COXFA4L2, SELP, GASK1B, GPRASP3, CCDC191, CABCOCO1, ODAPH, CLEC20A, SRARP, CFAP97D2, DEFB109B, IRF2-DT, WASL-DT, THSD8, TYROBP, AANAT, IRF4, TNFRSF17, ANXA13,
MEOX1, TMCO2, GDF10, MYH13, NPFF, MFRP, NPIPB8, LTF, KCND2, GPR37L1, WNT16, OR6F1, DUSP8, OR56B2, KCNK15, STMND1, TCF21, GBA3, MBOAT4, APOF, PCDHGB4, SHOX2, KCNA6, ACKR1, SLC7A4,
SLC38A11, GREM1, NNMT, CD80, LAMP3, TMEM86B, OR56B1, UBD, CEBPE, GPR12, UBQLNL, CYP24A1, TEX11, DLX6, SLC38A8, CYP2D6, KCNA5, KCNA7, TEX29, SIAH3, KISS1, CRYBB3, WFDC1, GOLGA6B, SLITRK6,
NIPAL4, CCDC27, NUPR1, CCDC179, MB, SGCA, OR13C4, TDRD9, TECTB, KCNE1, MORN5, RTP4, NEUROG2, LILRA6, MMP20, DLL4, HBZ, SFTPB, TPH1, MAGEC3, CRYGC, RFPL3, CD226, SPRR1B, TRPV5,
ECHDC3, TMEM161A, DIAPH3, SPMIP4, PCSK4, STX8, ZBTB7A, ATPAF1, ERLEC1, GUCA1B, FAAH, CRYL1, RASA3, SLC30A3, RLN2, CD70, TTPA, BOLL, TMC3, DDX47, CD79B, OR52A5, TM4SF20, SLF2, TGFB1,
RNF168, KLHL21, AGTRAP, PTPRK, OTOF, PLEKHO1, TTC36, VANGL2, PRDX6, SLC6A12, BTBD18, TMT1B, SPPL3, NUDT4, RNF115, GPHN, KDM3B, ZNF180, RC3H2, PRPF6, PCGF3, ZNF571, ZNF367

Decreased expression (77):
CPTP NANOS2 KCNT1 CFAP45 NRSN1 ANXA1 PLIN4 VXN TPPP TAS2R19 TBX22 USP50 PTGFR SPOCK2 KCNS1 GOLGA6A TINCR SLCO2B1 FLRT3 PLA2G2C SPACDR CRYBA1 TP53I13 DCDC1 NCF2
RHPN1 SPATA20 NPR1 RBMS1 SRRM2 MYO3B AHNAK2 SULT2B1 ZBTB1 TIPARP ATG9B ERP29 B3GAT2 COG3 ZNF664-RFLNA RPS20 MCCC2 PAH SMOC1 BAP1 PRCD TAF8 TMEM190 FAM107A PYCR3
ZNF324 KCNK7 COQ4 MPZL3 OPRD1 GOSR1 PARS2 ATP6V1H WDR81 REXO2 ABCE1 SLA ORAI3 CCDC13 LHX1 MATCAP2 REX1BD ABLIM2 IFFO2 STON1 TBL2 BLMH GCNT4 EIF5A BLTP3A
CARD10 TTI2
